# CPC017 HEPG2 6H-gw 311616 hydrochloride-10.0

Organism: Homo sapiens
Source: Enrichr library LINCS L1000 Chem Pert
Set type: genes differentially expressed after treatment with a drug or compound
Resource: https://clue.io/

Up-regulated or higher (28):
ACO2, ACOX1, APOC4, APOOL, APRT, ARHGEF17, ARHGEF3, ATP2B3, ATXN2L, ATXN7L1, B4GALT1, BID, CCT8L2, CDK1, DPYD, DYRK2, GOLGA3, GP2, GUF1, HCG4B, HLF, KRT31, MYO1F, NABP1, NTRK2,
PPARG, STAMBP, ZNF862

Down-regulated or lower (27):
- AAK1 (AP2 associated kinase 1)
- AASS (aminoadipate-semialdehyde synthase)
- ANXA11 (annexin A11)
- CACNA1I (calcium voltage-gated channel subunit alpha1 I)
- CCNC (cyclin C)
- CD4 (CD4 molecule)
- CIB2 (calcium and integrin binding family member 2)
- CYLD (CYLD lysine 63 deubiquitinase)
- DNTTIP2 (deoxynucleotidyltransferase terminal interacting protein 2)
- DOCK6 (dedicator of cytokinesis 6)
- EIF4B (eukaryotic translation initiation factor 4B)
- FCER1G (Fc epsilon receptor Ig)
- FTSJ1 (FtsJ RNA 2'-O-methyltransferase 1)
- GJD2 (gap junction protein delta 2)
- IDUA (alpha-L-iduronidase)
- IL13RA1 (interleukin 13 receptor subunit alpha 1)
- NALF2 (NALCN channel auxiliary factor 2)
- NPHS1 (NPHS1 adhesion molecule, nephrin)
- PPP1R26 (protein phosphatase 1 regulatory subunit 26)
- PSMD10 (proteasome 26S subunit, non-ATPase 10)
- STX1A (syntaxin 1A)
- STX4 (syntaxin 4)
- TAPBPL (TAP binding protein like)
- TCP11L1 (t-complex 11 like 1)
- TIMM9 (translocase of inner mitochondrial membrane 9)
- YRDC (yrdC N6-threonylcarbamoyltransferase domain containing)
- ZKSCAN5 (zinc finger with KRAB and SCAN domains 5)
